Organism: Rattus norvegicus
Source: Enrichr library DrugMatrix
Set type: genes differentially expressed in rat or human cells and tissues after a compound
Resource: https://ntp.niehs.nih.gov/drugmatrix/

Up-regulated or higher (321):
Abcb6, Abcf2, Acaa1b, Acaa2, Acadvl, Acsm2, Actl6a, Acy1, Agpat1, Akr7a3, Akt2, Anapc11, Anapc2, Anapc5, Anp32a, Anpep, Apoe, Arf5, Arpc1a, Atp1b1, Atp5mc3, Atp6v0b, Atp6v1c1, Atp6v1h, Banf1,
Baz1b, Bcas2, Bkgd, Bsg, Bsnd, Btbd2, Btf3, C13h1orf115, C18h18orf32, C5h1orf210, Calml4, Cd302, Cd36, Ces1c, Ciao2a, Ciapin1, Cideb, Cisd1, Cisd3, Clic5, Clpp, Cmc1, Cnpy3, Col18a1, Cope,
Cops4, Cops6, Cops9, Cox14, Cox19, Cox7a2l, Cox7b, Cpq, Cpt1a, Crat, Crb3, Cryab, Csrp1, Cstb, Ctdsp1, Cth, Ctsd, Cuta, Cx3cl1, Cxcl12, Cyb5a, Dao, Decr1, Dhrs1, Dnajc15,
Dpp7, Dram2, Dus1l, Dusp11, Dusp2, Echdc2, Egfl8, Eif3g, Eif5, Emc2, Emc3, Ephx1, Ephx2, Exosc5, Ezr, Faap24, Fabp4, Fahd2a, Fam20c, Fasn, Fbln5, Fbxw5, Fcgrt, Fgf9, Fkbp5,
Fmnl1, Fmo1, Folr1, Fuca1, Fuom, Furin, G0s2, Gal, Gclc, Gda, Gdf15, Glb1, Gldc, Glul, Glyatl2, Gnb1, Gnmt, Gprc5c, Gpx3, Grhpr, Gss, Gsta2, Gstm1, Gsta3, Gstp1, Gstt1,
Gstt3, Haao, Hadh, Hadhb, Hao2, Hcfc1r1, Herpud1, Higd2a, Hikeshi, Hoga1, Hpn, Hsd11b2, Hspa5, Hspa8, Iah1, Idh3g, Ing4, Inmt, Jagn1, Kcna2, Kgd4, Khk, Klk1b3, Kti12, Lamp1,
Lamtor1, Lamtor2, Lamtor4, Laptm4b, LOC100125365, Lrpap1, Maf1, Manbal, Map2k5, Mbd3, Mcrip2, Med25, Mesd, Mgst1, Mif, Mmp11, Mrpl10, Mrpl28, Mrpl30, Mrps24, Mrps25, Mrps35, Mrps5, Msrb1, Mtarc2,
Napa, Nat8f3, Ncbp1, Ncln, Ndufa10l1, Ndufa5, Ndufb8, Ndufs7, Nit1, Nlgn2, Nme1, Nop53, Nptxr, Nr1h3, Ntmt1, Nudt14, Nudt16l1, Odc1, Oplah, Osgin1, Papss1, Park7, Pbld1, Pcbp4, Pccb,
Pdzd11, Pitpnm1, Plac8, Plpp2, Pmpca, Pmvk, Pnpla2, Pold4, Ppp1ca, Ppp1r18, Ppp2ca, Prdx1, Prdx2, Prelid1, Prodh2, Prph, Prr5, Prss8, Psmb3, Psmb7, Psmc4, Psmd11, Psmd3, Psmd4, PTHR1,
Ptp4a3, Ptpa, Puf60, Pxmp4, Pyroxd2, Rab29, Rarres2, Rdh5, Ren, Retsat, Rhbdf1, Rhoc, Rnf10, Rnf5, Rnls, Rpl10, Rpl32, Rpl39, Rps10, Rps15, Rps17, Rps20, Rps6, Rrp7a, S100a1,
S100a16, Sar1b, Sars1, Scn1b, Scnm1, Scoc, Scrn2, Sctr, Sdhb, Selenbp1, Serf2, Sert1, Sertad1, Sft2d1, Slc13a2, Slc17a5, Slc19a1, Slc22a18, Slc22a2, Slc25a10, Slc25a45, Slc27a2, Slc2a5, Slc37a4, Slc3a1,
Slc44a4, Slc66a2, Slc6a18, Slco2b1, Slpi, Smad5, Sncg, Sod1, Sod2, Spats2, Srrm2, Stmp1, Taldo1, Tarbp2, Tbca, Thnsl2, Timm13, Tmem134, Tmem147, Tmem14c, Tmem150a, Tmem205, Tmem223, Tmem256, Tmlhe,
Tns1, Tpcn1, Tpt1, Tsku, Tst, Ubl3, Ubqln1, Ucp1, Ugdh, UGT1A6, Ung, Upb1, Uqcc2, Usp40, Vkorc1, Vps29, Wfdc2, Ypel3, Yrdc, Zbtb7a

Down-regulated or lower (279):
Aadat, Abhd14b, Abhd17c, Acadm, Akr1a1, Aldh6a1, Ankib1, Ankrd13c, Anp32e, Anxa5, Apcs, Apoo, Arf4, Arl8b, Arpc1b, Atosa, Atp5f1a, Atp5f1c, Atp5f1d, Atp5pb, Atp5po, Atp6ap2, Atp6v1a, Atp6v1f, Bckdhb,
Bckdk, Bex3, Bmi1, Bpgm, Bpnt1, Bri3, C1qbp, Calb1, Calm2, Canx, Ccdc47, Ccl6, Ccni, Cd63, Cdc42, Cdh1, Cela1, Cfl1, Chchd3, Chmp5, Chpt1, Cib1, Cinp, Clpx, Clta,
Cltc, Cndp1, Cnot10, Col4a1, Comtd1, Cr1l, Crtap, Csde1, Ctnnbl1, Ctsh, Cux1-ps1, Cxcl16, Cycs, Cyp2e1, Ddx27, Defb1, Dek, Depp1, Dohh, Dstn, Dusp7, Dyrk2, Echs1, Egf, Ei24,
Eif4g2, Eif5b-ps1, Enpep, Entrep3, Epcam, Eps8, Ermp1, Etnk1, Fam91a1, Fbp1, Fbxo9, Fmo3, Fth1, Fxyd2, Fyttd1, G6pc1, Gabarap, Gk, Glod5, Guk1, Hibadh, Hmga2, Hmgb1, Hmgn1, Hnrnpk,
Hspe1, Ibsp, Igfbp5, Immt, Irf2bpl, Itgb1, Itm2c, Itpa, Ivns1abp, Jtb, Kank1, Kdelr2, L3mbtl2, Lamp2, Lcp1, Ldhal1, Ldhb, LOC100910973, LOC103690178, LOC302085, LOC364802, LOC690109, Lrp2, Ltap1, Lyplal1,
Macroh2a1, Map4k3, Marchf6, Mdh2, Mfn2, Mgat3, Micos10, Mpnd, Mrfap1, Mrpl18, Mrps12, Mrps30, Myh9, Nars2, Ndel1, Ndrg1, Ndufb10, Ndufb7, Ndufv2, Necap1, Nek7, Nek9, Nfe2l2, Nid2, Nlrp6,
Nme2, Nnt, Npc2, Nudt4, Osbpl9, Osgep, Ostf1, Pacc1, Pah, Palm2akap2, Pcbp1, Pck1, Pdcd6ip, Pecr, Pgam1, Pgk1, Plat, Plau, Plpbp, Plpp3, Pnrc1, Pnrc2, Pon2, Popdc2, Ppcs,
Ppfibp1, Pphln1, Ppp1cb, Ppp4r1, Psat1, Psma5, Psmc1, Psph, Ptcd3, Pten, Pts, Pttg1ip, Rack1, Ran, Ranbp1, Rbbp7, Rbm10, Rbm39, Rfk, RGD1561181, RGD1565157, Rida, Rmnd5a, Rnf19a, Rpl29,
Rps11, Rps3a, Rps8, Rpsa, RT1-DMb, Sdcbp, Selenof, Selenop, Sesn1, Sft2d2, Slc16a1, Slc22a1, Slc25a3, Slc25a52, Slc31a2, Slc38a2, Slc4a4, Slc7a12, Slco1a1, Smim7, Smpd1, Snrpel1, Snx3, Snx6, Son,
Sostdc1, Sparc, Spp1, Spp2, Sptbn1, Srsf11, St3gal6, Stard7, Stmn1, Stx18, Sub1, Sult1c2a, Sypl1, Tbc1d14, Tceal9, Tff3, Tmed10, Tmed2, Tmed9, Tmem167b, Tmem183a, Tmt1a, Tnc, Tpd52l2, Tpm4,
Trpm7, Tsc22d4, Tsen34, Tspan3, Ttc1, Tubb4b, Tubb5, Txndc15, Uba2, Ube2b, Umod, Uqcrc2, Uqcrh, Use1, Usp14, Vdac2, Vdac3, Vegfa, Vps51, Vrk3, Wdr13, Wls, Wsb2, Ybx1, Ybx3,
Zc3h15-ps3, Zfp36l1, Zfx, Zswim8

Gene set: Benazepril-1750 mg/kg in CMC-Rat-Kidney-1d
